Transcriptomic Senescent Ptbp1 Knockdown GSE101750 1
Homo sapiens, Enrichr library RNAseq Automatic GEO Signatures Human

Study: GSE101750
Set type: genes differentially expressed between conditions of a GEO RNA-seq study

Up-regulated or higher (249):
ABCA3, ABLIM1, AC004231.7, AC004754.3, AC006538.4, AC025335.1, ACAD8, ACTA2, ACTG2, ACTN2, ADAM23, ADAMTSL1, AGO4, ANK2, ANKRD1, ANXA2, AP3M2, ARPIN-AP3S2, ARSD, ASS1, ATP2B4, ATP6V1G2, AVIL, AZIN2, BAALC,
BCL2L2, BDNF, BLVRA, BORCS7-ASMT, BRINP3, BUD23, C12orf75, CA11, CALB2, CAMK2A, CAMK2D, CAMKK1, CAP2, CCDC150P1, CCN3, CCND2, CCNP, CDH4, CDKL2, CES4A, CIART, CLCN6, CLEC14A, CLU, CNN1,
COA1, COL10A1, COL11A1, CORO2A, CORO6, CPEB1, CRYM, CSRP1, CTC-459F4.6, CYP2E1, DCLK2, DCN, DCSTAMP, DDHD2, DENND5A, DGKG, DOCK9, DOK5, DPF3, DSG2, DTNA, DYSF, EPB41, EPB41L3, FAM180A,
FAM47E, FBXO41, FGF1, FITM2, FOLR3, FSCN2, FSD1L, FST, GABBR1, GABRA5, GALNT15, GALNT5, GBE1, GBP1, GDAP1, GDF1, GPC2, GPR135, GPR137C, GPRC5A, GRAMD1B, GYPE, H1-2, H2BC11, HECW1,
HIPK4, HMOX1, HS3ST2, HSPA12A, HSPB6, HSPB8, HTR1B, IGFN1, IGHA1, IRAG1, ITGA6, KCNC4, KCNK2, KCNK3, KIF5A, KIF5C, KLHL3, KLRG1, KRT19, KRTAP1-5, KRTAP2-3, LAMC2, LIMS2, LIMS4, LMOD1,
LMTK3, LOX, LRRC2, LRRFIP2, MAB21L1, MAP1B, MAP3K9, MAP6, MATR3, METTL22, MYCT1, MYEF2, MYPN, NEDD4L, NEFL, NFASC, NIPAL3, NNMT, NR3C2, NTNG1, NUTM2B, OPCML, OR7E38P, OSBPL1A, P2RX5,
PALLD, PALM2AKAP2, PBX3, PCBD1, PCDH7, PCDHGA4, PCDHGB8P, PEA15, PFN2, PGM5, PHKG2, PIGT, POFUT1, PPARG, PPP1R12B, PPP1R3F, PSG1, PSG5, PSMC1P1, PTBP2, RAB39B, RASSF3, RBM24, RCAN2, RET,
RHBDL2, RIMBP3C, RP11-795F19.5, RP11-849F2.7, RP5-1052I5.2, RPLP0P2, RRAGD, RSPO2, S100A10, SAMD4A, SAP30L, SCAMP5, SCN9A, SEC61A2, SEMA3E, SERP2, SERPINB7, SLC13A3, SLC20A2, SLC25A23, SLC25A4, SLC25A51, SLX1B, SMAGP, SMYD3,
SNHG32, SNX32, SP140L, SPP1, SPTBN4, SRPX2, SRXN1, SSTR1, STS, STX1B, SUGP2, SYNC, SYNPO2, SYNPO2L, SYT11, TAGLN, TARS3, TBC1D19, TCP10L, TDRKH, TEX29, TINCR, TMEM106A, TMEM38A, TMEM60,
TMOD1, TMTC1, TNS1, TPGS2, TPM1, TRAK2, TRIM55, TSPAN31, TSPYL4, TTBK1, TTC13, TXLNB, UBFD1, UPP1, VAMP2, WASF3, WASHC2C, XBP1P1, ZDHHC11, ZDHHC16, ZDHHC2, ZNF438, ZNF738, ZNF843

Down-regulated or lower (250):
ZNF268, NFKBIA, PCK2, TRIM5, PYURF, TRIM4, EHF, MYO19, AKR1B10, IQGAP1, ALDOC, GDNF, INMT, CFAP20DC, DDIT4, TNFAIP2, TGFBI, STAT2, FLI1, IGF1R, TMEM119, ADAM19, BDKRB2, LIX1L, TENT5C,
LDB2, P4HA3, PIEZO2, TNFAIP3, EIF2D, CXCL6, LMNB1, PARP12, UMPS, AP1G2, ATP8B1, CUL9, GCAT, BSCL2, NUDT5, SKA3, FKBP7, YIPF3, IGF2, ADARB1, RAB32, ICAM1, FLNB, MXRA5, POGLUT2,
BMF, PRSS23, PLSCR1, TULP3, UNC13B, BMS1P15, L3HYPDH, NRP2, SLC6A6, NFKB1, CD82, DENND2A, CLCN2, SPOP, FLNA, CTSO, FER1L6, EPB41L5, MX1, PTBP1, P3H3, FBN1, MYBL2, TCF7L2, CTSS,
COL14A1, CLDN15, RNASET2, GGT1, ZC3H12A, TYK2, ELOVL2, AREG, PDE8A, ITPR2, TYMS, RP11-33O4.2, PTGS1, TTYH3, ZNF852, PTN, SUSD6, UCN2, ACP3, DZIP1, TTC12, ELN, FAM114A2, PLAT, LPAR3,
PAFAH2, IGFBP7, VWA5A, DENND3, IL32, GTSE1, NID1, SNX19, CCL20, CCDC110, TOR1B, CEMIP2, KIF2C, P3H1, CYB561A3, KRT10-AS1, C1S, TM7SF2, ARG2, ADAMTS12, EVC2, PDGFRB, VCAM1, UNC5B, SPC25,
CXCL3, FHOD1, ROBO4, COL15A1, SLC22A23, ZNF263, NFKB2, CASP2, COL3A1, IL1A, SYNJ2, IL1R1, STING1, TGM2, DHCR24, PCDH18, POU2F2, KIAA1755, GFPT2, TMEM97, MMP19, TK1, UNC45A, CXCL2, PFKFB4,
PRR16, C1R, LEF1, CDCP1, PLD2, SLC25A13, RNPEP, WNT7B, TACR1, AKR1B1, ACTG1, CXCL5, IL1B, UTP18, MCC, BMP2, TPP1, MID2, EARS2, HEY1, TTC7A, CCNL2, PHETA2, IFNWP19, FANCD2,
SPOCK1, HMMR, CDKN2B, CPXM1, CSF3, LOXL4, IFITM1, CASTOR1, ADAM12, NOX4, FBXW8, DNAJC1, HMGCL, GGCX, CALD1, MACROH2A1, FKBP14, ABCC3, INSC, NADK, MOV10, APCDD1L, ABHD14B, ORC1, FAP,
ATP10A, PAQR5, IER3, C1QTNF6, TLN2, HTRA3, ODF2, SLC14A1, HMGA2, FBN2, LAS1L, TTLL3, SIPA1L2, ST6GAL2, CXCL8, HDAC6, CSF2, IGFBP5, TRIM66, MICAL2, RAB3D, TMEM132A, HIVEP3, COLEC10, EEF1AKMT3,
PCDHGC3, IRAK2, OAS3, CYGB, BPGM, DPP4, DPYD, MKI67, ITGA11, ARHGEF40, COQ5, PTCH1, AC007192.4, USP40, CDCA4, SLC24A1, ZNF711, MYO10, CXCL1, SYT7, HACL1, RBL1, ITGA10, NUAK2, RECK
